Organism: Rattus norvegicus
Source: Enrichr library DrugMatrix
Set type: genes differentially expressed in rat or human cells and tissues after a compound
Resource: https://ntp.niehs.nih.gov/drugmatrix/

Up-regulated or higher (305):
Aadac Abhd8 Acaa2 Acat1 Acox2 Acta2 Adamts1 Adi1 Adora3 Akr1c14 Akr1d1 Akr7a3 Alad Alb Aldh3a2 Ang Ankrd13c Aopep Aox1 Apcs Apoa1 Apoa2 Apoa5 Apoc1 Apoe
Araf Arf4 Arf5 Asgr1 Atf3 Atosa Atp5f1a Atp5f1d Atp5mc2 Atp5mf Atp5pb Baat Banf1 Bkgd Bri3 Bsg Btg2 C1qa C1qbp C1s C2 C3 C5h1orf210 C5l1 Ca5a
Calm2 Canx Carhsp1 Cbr4 Ccl6 Ccnl1 Cd74 Cdc42 Cdh1 Cdo1 Ceacam1 Cept1 Ces1c CES5 Cfl1 Chka Chpt1 Cideb Clta Comt Cops9 Cox5a Crem Crot Ctsf
Cyb5a Cycs Cyp1a2 Cyp2c22 Cyp2e1 Cyp3a18 Cyp51 Dcxr Ddc Ddx27 Decr1 Depp1 Dmac1 Dpys Dstn Dusp7 Ebp Ebpl Eci3 Emc3 Enc1 Enpep Ephx1 Exosc4 F10
Faap24 Fabp1 Fabp7 Fdft1 Fetub Fgf9 Fmo5 Foxa3 Gadd45a Gc Gch1 Gchfr Gck Gclm Gdi2 Gjb1 Glod5 Glyatl2 Gnmt Gpm6a Grpel1 Gsta2 Gstm1 Gsta3 Havcr1 HIAT1
Hibadh Hmga2 Hp Hprt1 Hrg Hsd17b2 Hsd17b6 HSD3B Hspe1 Icam1 Id2 Idi1 Ifrd1 Il1rap Inhbe Insig2 Isca2 Itih3 Jun Kcna2 Klf6 Pnp Kynu Lage3 Lamp2
Lcat Ldhal1 Lipc LOC120101643 Luc7l2 Lyplal1 Maob Mbl1 Mdh2 Mgmt Mgst1 Mmp2 Mpc1 Mpst Mrpl15 Mrpl17 Mrps28 Mrps30 Mrps5 Msmo1 Ndel1 Ndufa3 Ndufa5 Nfe2l2 Nipsnap1
Nipsnap3a Nlgn2 Nme1 Nme2 Nnt Npm1 Nptxr Nr0b2 Nr1h4 Nupr1 Oaf Otc P4hb Pabir1 Paics Pck1 Pdia3 Pecr Pemt Perp Pfdn5 Pgcka1 Pgk1 Pgrmc1 Plg
Pls3 Pnrc1 Pnrc2 Pole4 Pon2 Popdc2 Ppp1r3c Prdx1 Prdx4 Psma1 Psma6 Psme1 Ptgr1 Pts Rbp1 Rcbtb2 Retsat RGD1561181 RGD1564906 RGD1565157 RGD1565889 Rida Rnase4 Rnasek Rnf128
Rnf139 Rnls Rpl10 Rpl12 Rpl35a Rpl39 Rps10 Rps17 Rps20 Rps5 Rps7-ps20 Rps8 Rpsa RT1-Da S100a16 Scn4a Scp2 Sdf2l1 Sdhd Sec11a Sec11c Selenoi Selenop Selenow Serpina10
Sert1 Shmt2 Slc10a1 Slc19a2 Slc40a1 Slc6a13 Smad5 Sod1 Spp2 Srsf11 Ssr2 Ssx2ip Stard10 Stbd1 Stmp1 Stradb Stt3b Sub1 Sult1a1 SULT1C1 Sult1e1 Sult2a1 Tacr1 Tagln Tent2
Tfrc Timm23 Tm4sf4 Tmbim6 Tmed2 Tmed9 Tmem205 Tmem218 Tmem256 Tpt1 Trappc5 Tsc22d1 Tsc22d3 Tspan12 Txn1 Ube2b Ugp2 Ugt2b15 Unc5a Upb1 Uqcrc2 Uqcrh Vps29 Vps51 Vtn
Xylb Yipf5 Zfp36 Zfp36l1

Down-regulated or lower (295):
Fam98a, Tm9sf2, Rps15, Acadl, Pfdn1, Prelid1, Sec22b, Serpina3m, Gstt3, Grhpr, Mtch2, Pacc1, Bckdhb, Vdac2, Tpsb2, Sar1b, Serpina3c, Atp5po, Uba2, Mpp1, Sephs2, Tubb4b, Rpl10a, Trnt1, Stap2,
Eif2s1, Txnip, Rps11, Sumo3, Akr1a1, Eef2, Puf60, Rab6a, Hadhb, Urah, Cp, Khk, Ivd, Pkdcc, Ammecr1l, Manf, Osgin1, Pxmp4, UGT1A6, Ndufb8, Mrps16, Stac3, Acadm, Immt, Serpina3n,
Ythdf3, Rbis, A2m, Etfb, Usp5, Fam120a, Cpb2, Pigr, Avpr1a, Hspa5, Plac8, Sparc, Amfr, Ca3, Sds, LOC100125365, Hao2, Klkb1, Cul3, Gbe1, Tgoln2, Ncbp1, Katnbl1, Dnase1l3, Hmgn1,
Clpp, Smpd1, Copa, Hadh, Fads2, Uxt, Cdv3l1, Ranbp9, Plcg1, Wfdc2, Alas2, Ehhadh, Rbbp7, Acly, Hacl1, Myh9, Psmb7, Serping1, Ube2z, Anapc11, Rcl1, Hspa8, Rpl32, Ctsl, Ppa1,
Cops4, Furin, Spcs3, Kdelr1, Dnajc15, Stmn1, Lamp1, S100a9, Slc22a18, Washc3, Man2c1, Mrps35, Hsd17b10, Cfap20, Ldha, C18h18orf32, Tnfaip1, Acaa1b, Mgat4b, Tmem223, Orm1, Arl6ip5, Itih4, Slco2b1, Tcp1,
Asic3, Zdhhc16, Rbbp6, Cxcl1, Nsun2, Gamt, Eif5, Rrbp1, Nit2, Psmc2, Gne, Fgb, Pfkfb1, Map2k5, Prodh1, Psma5, Rarres2, Pah, Srd5a1, Psmd2, Fcna, Tat, Hdip1, Rnf10, Clu,
Pon1, Ahcy, Acsl4, Ppcs, Pet100, Mpnd, Mtarc1, Scarb1, Echs1, Tmem147, Sec23b, Mvk, Dnajc3, Cops2, Ythdf1, Bach1, Slc25a30, Csad, Fads1, Septin9, Oas1k, Lrp1, Gspt1, Adprs, Tsku,
Uso1, Snx3, Psmd11, Sdhb, Samm50, Rpl6, Gk, Cpn1, Azgp1, Ciao2a, Serpind1, Prph, Rps6, Park7, Cisd1, Cyp3a23-3a1, Acox1, Dhrs1, Col18a1, Adh1c, Itpa, Macrod1, Lgals8, Clk4, Anapc2,
Cmpk1, Ergic1, Cavin3, Acy1, Atp5mc3, Atp5f1c, Abcf2, Atp5mc1, Psme4, Cyp2c6, Slc6a18, Pgap6, Wbp1l, Atp6v0b, Sf3b2, Mat1a, Stat2, Coa5, Rdh7, Pmvk, Stk10, Wdr12, Adtrp, Smim14, Gabarap,
Rack1, Esd, Pxmp2, Papss2, Sertad1, Nit1, Prodh2, Rnaset2, Tmem50a, Serp1, Wbp2, Pmpca, Psmc4, Tmpo, Fabp2, Pitpnb, Agpat2, Wdr83os, Dgat2, Bnip3l, Psmd12, Dus1l, Pccb, Stat3, Prkd3,
LOC366772, Cyp7a1, Mrpl16, Echdc2, Tmem126a, Napa, G6pc1, Aifm1, Psmb3, Trap1, Tst, Acadvl, Cpt1a, Tmem14c, Tprg1l, Mfsd2a, Mcrip2, C9, Crat, Pnpla2, Eif4a1, G0s2, Prg2, Eef1b2, Fth1,
Phb2, Itm2c, Ftcd, Dnpep, Serf2, Msrb1, Cmbl, Myd88, Cxcl12, Zc3h15-ps3, Iah1, Tmem176a, Clpx, Mogs, Fasn, Glul, Nr1h3, Abi1, Ppp2cb, Acads

Gene list: Mefenamic Acid-93 mg/kg in Corn Oil-Rat-Liver-5d
